Gene set: BRD-K47869605_-666_A375_6.0_h_10.0_um
Species: Homo sapiens
Database: Harmonizome dataset LINCS L1000 CMAP Signatures of Differentially Expressed Genes for Small Molecules
Set type: small molecule perturbation
Association: gene-small molecule associations by differential expression of gene following small molecule perturbation
Measurement: gene expression by L1000 assay

Increased expression (44):
PRG2 KLK11 MICAL2 EGFR ANXA3 PNMA2 IFITM3 SLPI TXNIP SCGB1D2 ALAS2 SERPING1 IFITM1 EXT1 AHSP KRT14 MYC SFRP1 MT1X IFITM2 CITED2 XIST GALNT3 FHL2 PDLIM5
INHBB SGK1 JUN CALD1 CCDC86 P3H2 DDAH1 PPOX CHIC2 SLCO4A1 WASHC4 SAMD4A GADD45B DEPTOR KLF5 SPRY1 RGS4 PDGFRA 1060P11.3

Decreased expression (52):
TFF1, DNAJB1, CIRBP, LEF1, DDX3Y, AKR1C1, CCND1, BAMBI, GNG11, ADH1B, MARCKSL1, RPS4Y1, DDIT4, HSPA1A, AHR, PTGS2, PLCB3, CHGB, IER3, DUSP6, FHL1, TSPAN13, EXOSC4, AKR1C3, ZMAT3,
METRN, THBS1, NQO1, RFC5, FZD7, H2BC12, ERBB3, WNT5A, CXCL5, NPY1R, PLA2G2A, TSPAN8, HES1, EDNRB, AKR1C2, PIR, SRPX, SEL1L3, SRSF9, EPB41L3, DCLK1, MDK, SLC75A1, SCG2, SCD,
OLFM1, RAB13
